Set: LJP006 MDAMB231 24H-PHA-793887-1.11
Species: Homo sapiens
Database: Enrichr library LINCS L1000 Chem Pert
Set type: genes differentially expressed after treatment with a drug or compound
Resource: https://clue.io/

Up-regulated or higher (32):
AHNAK2, BHLHE41, CD24, CLU, COX7A1, CTSC, DAAM2, ELK3, ETFB, FAM171A1, FHL1, FN1, H2BC12, KRT7, LCN2, LGMN, LRRN3, MAGED2, MINDY1, MLLT11, MMP7, MSMO1, NACC2, PAX8, PGGHG,
PI3, SCG5, SERPINB6, SPOCK1, TM4SF1, TNS1, TP53I3

Down-regulated or lower (95):
- CDCA8 (cell division cycle associated 8)
- HMGB2 (high mobility group box 2)
- HELLS (helicase, lymphoid specific)
- LTF (lactotransferrin)
- APOBEC3B (apolipoprotein B mRNA editing enzyme catalytic subunit 3B)
- IGL (immunoglobulin lambda locus)
- TACC3 (transforming acidic coiled-coil containing protein 3)
- LMNB1 (lamin B1)
- MCM4 (minichromosome maintenance complex component 4)
- BIRC5 (baculoviral IAP repeat containing 5)
- GATM (glycine amidinotransferase)
- KIF18B (kinesin family member 18B)
- RFC3 (replication factor C subunit 3)
- SRSF3 (serine and arginine rich splicing factor 3)
- DHFR (dihydrofolate reductase)
- MCM6 (minichromosome maintenance complex component 6)
- PNN (pinin, desmosome associated protein)
- UBE2C (ubiquitin conjugating enzyme E2 C)
- MME (membrane metalloendopeptidase)
- PTPRZ1 (protein tyrosine phosphatase receptor type Z1)
- CD200 (CD200 molecule)
- CCNE2 (cyclin E2)
- COL6A2 (collagen type VI alpha 2 chain)
- IGKC (immunoglobulin kappa constant)
- EZH2 (enhancer of zeste 2 polycomb repressive complex 2 subunit)
- MCM7 (minichromosome maintenance complex component 7)
- SMC4 (structural maintenance of chromosomes 4)
- CCNA2 (cyclin A2)
- DTL (denticleless E3 ubiquitin protein ligase adapter)
- ASF1B (anti-silencing function 1B histone chaperone)
- GINS2 (GINS complex subunit 2)
- AZGP1 (alpha-2-glycoprotein 1, zinc-binding)
- IMPA2 (inositol monophosphatase 2)
- MCM10 (minichromosome maintenance 10 replication initiation factor)
- NUCKS1 (nuclear casein kinase and cyclin dependent kinase substrate 1)
- HLA-DQA1 (major histocompatibility complex, class II, DQ alpha 1)
- HMG20B (high mobility group 20B)
- EFEMP1 (EGF-like fibulin extracellular matrix protein 1)
- CENPA (centromere protein A)
- KRT23 (keratin 23)
- RCAN1 (regulator of calcineurin 1)
- ERLIN1 (ER lipid raft associated 1)
- KIF11 (kinesin family member 11)
- CDC6 (cell division cycle 6)
- TPX2 (TPX2 microtubule nucleation factor)
- FBLN1 (fibulin 1)
- MELK (maternal embryonic leucine zipper kinase)
- FEN1 (flap structure-specific endonuclease 1)
- DAAM1 (dishevelled associated activator of morphogenesis 1)
- CEP55 (centrosomal protein 55)
- KIF4A (kinesin family member 4A)
- MCM2 (minichromosome maintenance complex component 2)
- ACTG2 (actin gamma 2, smooth muscle)
- ATAD2 (ATPase family AAA domain containing 2)
- CENPU (centromere protein U)
- CEACAM6 (CEA cell adhesion molecule 6)
- H2AZ2 (H2A.Z variant histone 2)
- CDKN3 (cyclin dependent kinase inhibitor 3)
- SYNCRIP (synaptotagmin binding cytoplasmic RNA interacting protein)
- KIF20A (kinesin family member 20A)
- TMPO (thymopoietin)
- SLC37A4 (solute carrier family 37 member 4)
- TFF3 (trefoil factor 3)
- PCNA (proliferating cell nuclear antigen)
- STMN1 (stathmin 1)
- YKT6 (YKT6 vesicular SNARE protein)
- AURKB (aurora kinase B)
- HNRNPH3 (heterogeneous nuclear ribonucleoprotein H3)
- MYLK (myosin light chain kinase)
- ANP32E (acidic nuclear phosphoprotein 32 family member E)
- RRM2 (ribonucleotide reductase regulatory subunit M2)
- CDK1 (cyclin dependent kinase 1)
- POLE2 (DNA polymerase epsilon 2, accessory subunit)
- ARG1 (arginase 1)
- MCM3 (minichromosome maintenance complex component 3)
- JADE2 (jade family PHD finger 2)
- SIVA1 (SIVA1 apoptosis inducing factor)
- HSPA2 (heat shock protein family A (Hsp70) member 2)
- MCM5 (minichromosome maintenance complex component 5)
- SORBS1 (sorbin and SH3 domain containing 1)
- DONSON (DNA replication fork stabilization factor DONSON)
- SERPINF1 (serpin family F member 1)
- PLK1 (polo like kinase 1)
- DEK (DEK proto-oncogene)
- NDC80 (NDC80 kinetochore complex component)
- GMNN (geminin DNA replication inhibitor)
- DLGAP5 (DLG associated protein 5)
- SRSF7 (serine and arginine rich splicing factor 7)
- SCGB2A2 (secretoglobin family 2A member 2)
- CDCA3 (cell division cycle associated 3)
- EDNRB (endothelin receptor type B)
- AURKA (aurora kinase A)
- BRCA1 (BRCA1 DNA repair associated)
- NCAPG2 (non-SMC condensin II complex subunit G2)
- AUTS2 (activator of transcription and developmental regulator AUTS2)
